Organism: Mus musculus
Source: Enrichr library Drug Perturbations from GEO 2014
Set type: genes differentially expressed after treatment with a drug or compound
Resource: http://www.ncbi.nlm.nih.gov/geo/

Up-regulated or higher (55):
H19, Fscn1, Ubc, Gapdh, Sprr2b, Sprr2a2, Col1a1, Ppia, H3f3a, Col1a2, Prdx2, Cd74, Tram1, Myh9, Col4a2, Krt4, Rpl41, Sprr1b, Bpgm, Gsto1, B2m, Hba-a2, Polr2m, Mdk, Ywhaz,
H2-D1, Actg2, Ccnb2, Htra1, H2-Q7, Hsp90ab1, Pabpc1, Eng, Adh1, Col3a1, Actc1, Stmn1, Scd2, Tgfbi, Ptma, Tuba1c, Itgb1, Col5a2, Dlk1, Eef1a1, Nrep, Ca2, Jund, Mir686, Mfap4,
Hba-a1, Tuba1a, Lgals1, Rnf10, Rac1

Down-regulated or lower (73):
102098_AT, Acaa2, Actb, Ager, Apoe, Arf1, Arglu1, Atox1, Cd99, Chchd10, Clic4, Col6a1, Cox7c, Ctnnb1, Ctsd, Cyba, Dnaaf10, Eln, Elob, Emp1, Erdr1x, Fgfr2, Fth1, Ftl1-ps2, Gm12191,
Gm15421, Gm16409, Gpx3, Grcc10, Hopx, Inmt, Laptm4a, Matr3, Mfge8, Muc1, Napsa, Ndufb5, Npc2, Ptov1, Rabac1, Rbp1, Rpl10, Rpl10a, Rpl18, Rpl36, Rpl37a, Rpl37rt, Rpl5, Rpl8, Rplp0,
Rplp1, Rps10, Rps11, Rps16-ps2, Rps17, Rps18-ps6, Rps19, Rps2, Rps28, Rps5, S100a6, Scd1, Scgb1a1, Slc34a2, Sod1, Tmem165, Tmem176b, Tmod3, Tpt1, Ubb, Wfdc2, Ybx1, Ypel3

Set: tretinoin mus musculus gpl81 gds250 chdir
Study: GDS250
